Gene set: Bosentan (hydrate)_SW 1271
Species: Homo sapiens
Database: Harmonizome dataset Tahoe Therapeutics Tahoe 100M Perturbation Atlas
Description: Bosentan (hydrate) perturbation in SW 1271 cell line (Tahoe Therapeutics)
Set type: drug perturbation
Association: gene-drug perturbation associations by differential expression of gene following drug perturbation
Measurement: gene expression by RNA-seq

Increased expression (100):
- ZNF292 (zinc finger protein 292)
- TOP2A (DNA topoisomerase II alpha)
- SREK1 (splicing regulatory glutamic acid and lysine rich protein 1)
- HNRNPU (heterogeneous nuclear ribonucleoprotein U)
- HSP90AA1 (heat shock protein 90 alpha family class A member 1)
- GOLGA4 (golgin A4)
- NPM1 (nucleophosmin 1)
- CENPF (centromere protein F)
- NUP58 (nucleoporin 58)
- NAP1L1 (nucleosome assembly protein 1 like 1)
- KIF5B (kinesin family member 5B)
- PPP6R3 (protein phosphatase 6 regulatory subunit 3)
- RBM39 (RNA binding motif protein 39)
- HNRNPH1 (heterogeneous nuclear ribonucleoprotein H1)
- NUCKS1 (nuclear casein kinase and cyclin dependent kinase substrate 1)
- NAV2 (neuron navigator 2)
- HSP90AB1 (heat shock protein 90 alpha family class B member 1)
- KIAA1328 (KIAA1328)
- IL6ST (interleukin 6 cytokine family signal transducer)
- TPX2 (TPX2 microtubule nucleation factor)
- GPR107 (G protein-coupled receptor 107)
- NR1D2 (nuclear receptor subfamily 1 group D member 2)
- AKAP9 (A-kinase anchoring protein 9)
- PHIP (PHIP subunit of CUL4-Ring ligase complex)
- CKAP2 (cytoskeleton associated protein 2)
- FANCM (FA complementation group M)
- TFG (trafficking from ER to golgi regulator)
- TBL1XR1 (TBL1X/Y related 1)
- RDX (radixin)
- CLTC (clathrin heavy chain)
- KTN1 (kinectin 1)
- FXR1 (FMR1 autosomal homolog 1)
- CNOT4 (CCR4-NOT transcription complex subunit 4)
- LCORL (ligand dependent nuclear receptor corepressor like)
- MED13L (mediator complex subunit 13L)
- ARFGEF2 (ARF guanine nucleotide exchange factor 2)
- MBNL1 (muscleblind like splicing regulator 1)
- ENO1 (enolase 1)
- RPL11 (ribosomal protein L11)
- UBQLN1 (ubiquilin 1)
- FAM76B (family with sequence similarity 76 member B)
- CEP70 (centrosomal protein 70)
- ECT2 (epithelial cell transforming 2)
- TOP2B (DNA topoisomerase II beta)
- SET (SET nuclear proto-oncogene)
- CEP97 (centrosomal protein 97)
- UVRAG (UV radiation resistance associated)
- NKTR (natural killer cell triggering receptor)
- HNRNPA2B1 (heterogeneous nuclear ribonucleoprotein A2/B1)
- RSF1 (remodeling and spacing factor 1)
- NBAS (NBAS subunit of NRZ tethering complex)
- ANKRD28 (ankyrin repeat domain 28)
- PNISR (PNN interacting serine and arginine rich protein)
- ANLN (anillin, actin binding protein)
- MYH9 (myosin heavy chain 9)
- UBR5 (ubiquitin protein ligase E3 component n-recognin 5)
- SUB1 (SUB1 regulator of transcription)
- SKP1 (S-phase kinase associated protein 1)
- PHF14 (PHD finger protein 14)
- ASPM (assembly factor for spindle microtubules)
- GALNT2 (polypeptide N-acetylgalactosaminyltransferase 2)
- ABL1 (ABL proto-oncogene 1, non-receptor tyrosine kinase)
- RPL23 (ribosomal protein L23)
- HNRNPR (heterogeneous nuclear ribonucleoprotein R)
- KIF4A (kinesin family member 4A)
- DIAPH3 (diaphanous related formin 3)
- PDS5B (PDS5 cohesin associated factor B)
- DCAF6 (DDB1 and CUL4 associated factor 6)
- TBC1D5 (TBC1 domain family member 5)
- PSMD14 (proteasome 26S subunit, non-ATPase 14)
- ARL6IP1 (ARL6 interacting reticulophagy regulator 1)
- FBXL17 (F-box and leucine rich repeat protein 17)
- ZC3H15 (zinc finger CCCH-type containing 15)
- MNAT1 (MNAT1 component of CDK activating kinase)
- RPL37A (ribosomal protein L37a)
- MATR3 (matrin 3)
- TMEM41B (transmembrane protein 41B)
- LARP4 (La ribonucleoprotein 4)
- XRN2 (5'-3' exoribonuclease 2)
- CEP170 (centrosomal protein 170)
- APOLD1 (apolipoprotein L domain containing 1)
- SLC19A1 (solute carrier family 19 member 1)
- HNRNPC (heterogeneous nuclear ribonucleoprotein C)
- PIBF1 (progesterone immunomodulatory binding factor 1)
- CALR (calreticulin)
- ITGB1 (integrin subunit beta 1)
- KIF15 (kinesin family member 15)
- SKIC3 (SKI3 subunit of superkiller complex)
- RNF145 (ring finger protein 145)
- HSPA5 (heat shock protein family A (Hsp70) member 5)
- ILF3 (interleukin enhancer binding factor 3)
- HMGB2 (high mobility group box 2)
- HP1BP3 (heterochromatin protein 1 binding protein 3)
- ZFR (zinc finger RNA binding protein)
- VEZT (vezatin, adherens junctions transmembrane protein)
- EPC1 (enhancer of polycomb 1)
- RTN4 (reticulon 4)
- CCNB1 (cyclin B1)
- CASC3 (CASC3 exon junction complex subunit)
- BDP1 (BDP1 general transcription factor IIIB subunit)

Decreased expression (100):
GAPDH FNDC3B PLOD2 ZC3HAV1 IGFBP3 TPT1 VIM LDHA TMSB10 PKM NDRG1 RIGI KCNMA1 CD44 PRKCA ANGPTL4 HMGA2 FLNB MACF1 POTEF ERC2 FTH1 MAP4K4 IGF2 IGF2BP3
ABTB2 RALY N4BP2L2 SERPINE2 EGR1 AKAP12 ENO2 ZSWIM6 RAI14 UACA FMNL2 SH3KBP1 EXT1 GLS2 ITGA2 HIVEP2 B2M NT5E SEMA4B ANXA2 ATXN1 SAMD4A SLC25A37 CD55 MARK3
SMAD3 ANKRD11 ESYT2 SIPA1L3 SETD5 PTK2 OASL PTMA PHLDB2 IER3 RUNX1 POLR2A BASP1 ZNF638 SETX DTNA ZBTB20 MYO9B PITPNC1 CAPRIN2 LRRFIP1 BMPR2 SLC38A2 NIBAN2 ADM
INTS6 WSB1 OSMR S100A10 HERC4 AGAP1 BHLHE40 RNF213 NCEH1 SEMA3C MARCKS SPTAN1 EFNA5 UBE2E2 MTHFD1L PTPRK MCL1 HILPDA PCNX4 DLGAP4 PRSS23 BPTF EGFR ANKHD1 SPOCK1
